BRD-K20735575
Homo sapiens, Harmonizome dataset LINCS L1000 CMAP Chemical Perturbation Consensus Signatures

Set type: small molecule perturbation
Association: gene-small molecule associations by differential expression of gene following small molecule perturbation
Measurement: gene expression by L1000 assay

Increased expression (230):
ARHGAP1, SEC61A2, MAN2B2, POLA1, PAAF1, MAPRE1, RBM6, ZNF552, PTGES3, VPS33A, PJA1, CDC16, QDPR, R3HDM1, SERPINB1, P2RY14, ZNF304, COX6A1, DCAF17, ACOX3, TESMIN, SAE1, CCN3, C9orf40, ZFX,
KAT7, POP5, MAP2K5, KLF8, CD74, NR3C2, LTA4H, RAP1GDS1, SP140L, NPC2, GLT8D1, IQGAP1, SATB2, ZBTB39, BMP2K, UNC119B, DGKE, CARD8, APBB2, SRP14, ZFYVE26, CCL11, GLRX5, PRDX4, ASXL2,
SMARCAL1, MED13L, WFS1, RHOA, PIP4K2A, PNRC1, CXCL11, RFC1, FIG4, ARAP2, ANO10, TBX2, MORF4L2, CD53, MAGEA10, PAIP2B, DROSHA, ZBTB10, ALDH7A1, HLA-DRA, GDI2, HSPA1L, QRICH1, CRKL, MRPS18C,
KLHL26, NR2C2, FASLG, ASMT, CCDC92, PDZD8, DBR1, PLEK, ZNF571, NEK4, EPM2A, ATF7IP2, PTMA, PHF21A, GAL3ST4, SPINK1, GOLPH3L, NXPE3, ZFP64, RNF10, ZNF175, EIF2B1, TMED2, JCHAIN, CFAP70,
HLA-DRB1, EGOT, ZEB2, PLEKHF2, ARHGAP15, RBBP7, PHF11, WDR48, KLHL9, CXCL10, SMC6, METTL18, MRPL44, GALK2, LETM1, VAV3, TMLHE, OPTN, RNF130, HMGN2, GNRHR, WDR33, MANBA, CDKL1, MYL7,
TNS1, SMG8, PRKAA2, MBNL3, PTER, ISCU, NOX1, SCAPER, GDAP2, WDR41, IGHMBP2, ELMO1, ALG8, FZD5, SNX24, MAGEA4, GPR65, M6PR, MTERF1, KIFAP3, SCML2, BDKRB1, CD86, QTMAN, SH3GLB1,
MTCH1, KRT10, ACADSB, ARL2, FCHSD2, TLR3, ZNF37BP, CNTLN, VLDLR, DHX57, MSRB2, CXCL9, RPL12, TPSAB1, ZBTB40, SPCS1, AP4S1, PCTP, UBAP2, NOP10, SPATA7, ZSCAN5A, TRMT1L, PHC1, PARP6,
EPOR, PTTG1, TBXA2R, LRBA, ZNF639, RPL6, TMEM258, MTHFD2L, USO1, ANKRD13C-DT, ATP5PD, USP9X, APPL1, ZNF254, FGF1, ERO1B, FAF1, CIITA, ZNF227, PPP3CA, ACTR8, NACA2, INTS12, SNRPD2, ENOX2,
NSD2, IGBP1, PRDX6, MALT1, CENPI, CNOT1, IK, CNPPD1, OR7C1, IARS1, FBRS, SEC31A, ALG13, HSD17B4, LOC100130331, GPR85, KIF18A, VPS35, VPS26C, BEX1, TBC1D19, PSMB9, LSM3, CASP9, ADD1,
BTN3A2, PARP16, PUDP, DET1, ALAD

Decreased expression (372):
PEPD GSTZ1 TRAF4 ZNF3 SLC6A20 PAX7 LPAR2 MAPK8IP3 TNK2 GRTP1 ESF1 ETV5 ZNF768 SH2B2 DUS2 CACNG5 GCKR BET1L SGTA PPP4C CCDC85B PXDC1 TRABD SLC25A10 RHBDD3
PGPEP1 BMERB1 KIRREL1 CHRM4 TSSC4 EPHB4 FOXI1 ABCB8 PDE9A NCR3 LY6E CAV2 PCDHGA10 GAS8-AS1 OGDH CLCN7 LGI2 RHOT2 CSNK1G2 PDLIM2 BMP10 APOA4 RUNX3 POLR1B SPTB
CAPN15 NRN1 UBQLN4 MATN1 TWF2 RGS6 MFSD11 CYP4F2 ISG20L2 RALGDS ZNF721 RHBG LGALS14 RIMS1 ELOVL6 GMIP CHPF2 RAD54L2 C1orf216 DLST ADAM15 TMEM259 G0S2 ARHGAP4 ATP5F1D
TFF2 CUX2 GRINA FASTKD4 LSM5 RUSF1 SLC67A1 NCOA3 PCDH9 B4GALT2 INTS1 DDX51 SLC27A5 PYCR3 NCR2 DPY19L1 PTGS2 ENG RRP7A RGS17 MRPL28 THEM6 CLDN14 HAUS2 CYP2D7
RAPGEF1 TMEM143 SLC25A22 GTF3C5 AANAT LTB4R GFOD2 CIDEC TUFM PRKAR1B CABIN1 IL9R TMEM161A SMARCB1 CLCF1 TMPRSS6 WASL EIF3B PCDHGC3 ZNF611 CD8B GPR173 SH2B1 LMNA STK11
ST3GAL2 IL12RB1 BFAR SLC35E1 TM4SF4 PSKH1 PCDHGA3 TSPAN5 FBXW12 HIP1R CNMD DIP2A IFNW1 DNAJC17 PLEKHO1 ZDHHC14 E4F1 ABCC2 DEAF1 MTTP ADORA1 FBXL6 DUSP21 PAX1 SPHK1
CCT6A DRC4 HOMER3 TFR2 HNF1A DCAF15 PRKCE DNASE1L2 EMILIN1 TAOK1 MRPL12 EPHB1 MYDGF DENND6B TMEM53 TARS2 SNCB F12 DEXI SPI1 KRT85 ZNRF4 SLC25A6 TLE5 RAD23A
DOHH GPD1 ZNF12 ATP8B1 OXCT2 TGIF2 TRAPPC14 CACNG4 GNG13 CC2D1A GAS2L1 ASIC4 TAF1 ABCC3 ZNF701 CEND1 CYP2U1 PRR11 KLF15 XRCC2 SLC1A6 NTS HSF1 ILKAP NPFFR1
COL9A1 SMPD2 CCDC47 SIM2 SHANK1 DNMT3L GRM4 CUL9 POLR2J4 KIFC1 INTS15 PODNL1 CCR6 TRPV4 MPPED1 ADGRL1 CENPBD2P PIDD1 TPRA1 RXRB TOM1L2 PCDHA3 CCND3 CBX3 KRI1
ARTN SIPA1 AHDC1 KCNC1 POLD1 PSMD13 NFIC JMJD4 ARFGAP3 CORO2A CCZ1B TRPC2 OR10J1 ZNF219 CPTP HYAL1 IL17RC TNPO1 TM4SF20 RNF216 DNASE1 MRM2 MYO16 PDE6G SLC12A4
PLA2G2E PML XAB2 ARHGEF1 HS6ST1 FGF18 CACNA1B KRT35 THRB DBNDD1 TNFSF8 IGSF9B PTK2B OPLAH RFX1 CNTFR LRRC41 KHK CLDN18 SIGIRR JAK3 BLTP2 ZMAT3 APOBR PIGL
CR2 ADCY1 CCDC177 MRTO4 HSF4 MRPL41 TRIM31 TRMU CHRM5 PPIL6 SMOX PODXL2 CDK10 HYAL2 PPP1CB ANGPTL8 SUPT5H DYRK1B POU5F1B DTX2 PNPLA3 AP5Z1 CLUHP3 OPRD1 DOCK6
ARHGEF11 RBM8A TIMM17A PES1 FKBP8 ANPEP SNRPD1 ZYX DFFA MPST FOXN3-AS2 HNRNPA3 B4GALT6 PPIF KRT81 PITPNM3 EXTL1 TNFRSF8 GJA3 HGFAC MOGS HCG9 CHMP6 EIF2B5 C1QL1
MMP15 SEMA4G POU5F1P3 REX1BD PRR36 NOVA2 NBEAL2 CFAP46 DDX18 BOP1 DKK1 DUSP4 NSMF AVL9 ELAC2 DLGAP4 METRN EGR1 ATP6V0B UBE2I RAB11B CLSTN3 SF3A2 DGKQ APOC3
BAZ1A MAP3K11 KPNA1 DISC1 DGCR6L AMH NPPC NEUROG2 ADGRB1 FBXL8 NOS2 GABBR2 KCNJ9 NECTIN2 SEC14L2 CACNG2 IRX4 TMEM106B MYO9B MEGF6 SLC6A11 BMX
